Gene list: CPC002 HCC515 24H-bulleyaconitine a-10.0
Species: Homo sapiens
Database: Enrichr library LINCS L1000 Chem Pert
Set type: genes differentially expressed after treatment with a drug or compound
Resource: https://clue.io/

Up-regulated or higher (31):
- ADAMTS2 (ADAM metallopeptidase with thrombospondin type 1 motif 2)
- ADCY2 (adenylate cyclase 2)
- ALDH6A1 (aldehyde dehydrogenase 6 family member A1)
- ARFRP1 (ARF related protein 1)
- ASGR2 (asialoglycoprotein receptor 2)
- BCL7A (BAF chromatin remodeling complex subunit BCL7A)
- BNC2 (basonuclin zinc finger protein 2)
- CACNA1C (calcium voltage-gated channel subunit alpha1 C)
- CAPNS1 (calpain small subunit 1)
- CAPRIN1 (cell cycle associated protein 1)
- CASP6 (caspase 6)
- CEP85 (centrosomal protein 85)
- CGREF1 (cell growth regulator with EF-hand domain 1)
- CHN2 (chimerin 2)
- CPNE6 (copine 6)
- CPS1 (carbamoyl-phosphate synthase 1)
- DDX19A (DEAD-box helicase 19A)
- DDX3X (DEAD-box helicase 3 X-linked)
- DNAH3 (dynein axonemal heavy chain 3)
- DNAJA2 (DnaJ heat shock protein family (Hsp40) member A2)
- DNAJB5 (DnaJ heat shock protein family (Hsp40) member B5)
- ELOC (elongin C)
- FN1 (fibronectin 1)
- GABRR2 (gamma-aminobutyric acid type A receptor subunit rho2)
- GCAT (glycine C-acetyltransferase)
- GDI2 (GDP dissociation inhibitor 2)
- HTR3A (5-hydroxytryptamine receptor 3A)
- NUP62 (nucleoporin 62)
- PRKAR1A (protein kinase cAMP-dependent type I regulatory subunit alpha)
- TBKBP1 (TBK1 binding protein 1)
- TNFRSF4 (TNF receptor superfamily member 4)

Down-regulated or lower (80):
ARPC2, BRD3OS, CUL9, DNAJC6, NR0B2, NCAPD2, LOX, CYCS, CD4, L1CAM, HMOX1, CDT1, GAPDH, ETS1, BIRC3, FUT1, GABPB1, ITIH4, KIFC3, CCP110, PRNP, NR2F6, IFI44L, PPFIBP2, NAV2,
FERMT2, NOX4, NRP1, CCDC91, NFKBIE, TIPARP, AVEN, PRDM16, SEC63, CNOT8, PMPCA, GNAI3, KRT31, B9D2, PNLIPRP2, ITSN1, RARB, TCFL5, USP7, TANC2, CDC14A, NENF, ITGB3, IL22RA1, PMP22,
MARS1, GPD2, PTGDR, NCK2, SLC27A3, NPBWR2, HNRNPR, ZSCAN2, EPS8, APLNR, DTX2, PLP2, CYP2A7P1, CDH6, GOLT1B, CLEC16A, NCKAP1, RELB, CACNA1I, PTPRC, TCF12, DPT, ADRB2, ABCA5, PPIA,
BTF3P11, ST3GAL6, CNOT3, ALOX5AP, KIF22
